Organism: Homo sapiens
Source: Enrichr library LINCS L1000 Chem Pert
Set type: genes differentially expressed after treatment with a drug or compound
Resource: https://clue.io/

Up-regulated or higher (74):
- ABHD4 (abhydrolase domain containing 4, N-acyl phospholipase B)
- ADAM10 (ADAM metallopeptidase domain 10)
- ADD3 (adducin 3)
- AKR1B10 (aldo-keto reductase family 1 member B10)
- AKR1C1 (aldo-keto reductase family 1 member C1)
- AKR1C2 (aldo-keto reductase family 1 member C2)
- ANXA1 (annexin A1)
- ATF3 (activating transcription factor 3)
- BTG1 (BTG anti-proliferation factor 1)
- CCL20 (C-C motif chemokine ligand 20)
- CDKN1A (cyclin dependent kinase inhibitor 1A)
- CDKN1B (cyclin dependent kinase inhibitor 1B)
- CEACAM6 (CEA cell adhesion molecule 6)
- CEBPD (CCAAT enhancer binding protein delta)
- CHI3L1 (chitinase 3 like 1)
- CLDN4 (claudin 4)
- CLEC2B (C-type lectin domain family 2 member B)
- CTH (cystathionine gamma-lyase)
- CXCL8 (C-X-C motif chemokine ligand 8)
- CYP1B1 (cytochrome P450 family 1 subfamily B member 1)
- DNTT (DNA nucleotidylexotransferase)
- DUSP22 (dual specificity phosphatase 22)
- DUSP6 (dual specificity phosphatase 6)
- EFNA1 (ephrin A1)
- EGR1 (early growth response 1)
- FOSB (FosB proto-oncogene, AP-1 transcription factor subunit)
- GDF15 (growth differentiation factor 15)
- GSE1 (Gse1 coiled-coil protein)
- HBB (hemoglobin subunit beta)
- IER3 (immediate early response 3)
- IFI16 (interferon gamma inducible protein 16)
- IFITM1 (interferon induced transmembrane protein 1)
- IFITM2 (interferon induced transmembrane protein 2)
- IFITM3 (interferon induced transmembrane protein 3)
- ITM2A (integral membrane protein 2A)
- JUND (JunD proto-oncogene, AP-1 transcription factor subunit)
- KLF2 (KLF transcription factor 2)
- KLF6 (KLF transcription factor 6)
- KRT17 (keratin 17)
- LGALS3 (galectin 3)
- LPAR6 (lysophosphatidic acid receptor 6)
- MAFB (MAF bZIP transcription factor B)
- MAOA (monoamine oxidase A)
- MEF2C (myocyte enhancer factor 2C)
- MXI1 (MAX interactor 1, dimerization protein)
- NAMPT (nicotinamide phosphoribosyltransferase)
- NFIL3 (nuclear factor, interleukin 3 regulated)
- NFKBIA (NFKB inhibitor alpha)
- NUPR1 (nuclear protein 1, transcriptional regulator)
- OPN3 (opsin 3)
- PDLIM5 (PDZ and LIM domain 5)
- PTGS2 (prostaglandin-endoperoxide synthase 2)
- PTN (pleiotrophin)
- RAMP1 (receptor activity modifying protein 1)
- RARRES1 (retinoic acid receptor responder 1)
- S100A8 (S100 calcium binding protein A8)
- S100A9 (S100 calcium binding protein A9)
- SAT1 (spermidine/spermine N1-acetyltransferase 1)
- SCGB2A2 (secretoglobin family 2A member 2)
- SLC39A6 (solute carrier family 39 member 6)
- STC2 (stanniocalcin 2)
- STEAP1 (STEAP family member 1)
- TAGLN (transgelin)
- TFPI (tissue factor pathway inhibitor)
- TFPI2 (tissue factor pathway inhibitor 2)
- TIMP3 (TIMP metallopeptidase inhibitor 3)
- TM4SF1 (transmembrane 4 L six family member 1)
- TNFAIP3 (TNF alpha induced protein 3)
- TNFAIP6 (TNF alpha induced protein 6)
- TNFSF10 (TNF superfamily member 10)
- TSC22D3 (TSC22 domain family member 3)
- TUBB6 (tubulin beta 6 class V)
- VCAN (versican)
- ZFP36 (ZFP36 zinc finger CCCH-type)

Down-regulated or lower (38):
CSF2RB, FGFR2, CA2, SORL1, ZEB1, LOC388796, CCNF, MAT2A, FASTKD5, CCNE2, GATM, RRS1, FGFR3, CLU, IL1R2, HOXB6, LAMP3, THBS1, HSPA1A, CCL19, ENPP2, PPIF, ANPEP, CDCA4, MAP7,
CDC25A, PAPSS2, CD40, RGS1, ATF5, NGRN, CYP27B1, KIFBP, TLR4, CALB1, SERPINA1, MGLL, CXCL9

Gene set: LJP006 HME1 3H-HG-5-88-01-0.37
